Organism: Homo sapiens
Source: Enrichr library RummaGEO DrugPerturbations 2025
Set type: genes differentially expressed after treatment with a drug or compound
Resource: https://rummageo.com/

Up-regulated or higher (185):
ABCA9 ACOX3 AGBL1 ALOXE3 ANKRD13A ANTXR2 AP2A2 ARHGAP24 ARHGEF11 ARHGEF19 ASAP3 ASB13 ATF5 ATXN2 AUTS2 BAX BCDIN3D BCL2L1 BCL2L13 BHLHE40 CCDC191 CCDC69 CCNYL1 CD24 CDK2AP1
CDKN2B CDYL2 CFAP263 CIB2 CIRBP CKLF CMBL CNTN1 CPT1A CRABP2 CRK CUBN DENND6B DIS3L2 DNAL4 DRC4 DUSP12 DUSP2 DYRK3 EFCAB6 EFR3B EGLN3 EGR1 EGR3 ERGIC1
ERRFI1 FAM149B1 FAM216A FBXO36 FEZ2 FGF13 FGGY FHAD1 FIP1L1 FOS FOSB FUCA1 FXR2 GABPB2 GALNT12 GARRE1 GRAMD1B HBE1 HGSNAT HOXD3 HSD3B7 IRF2BP2 ITPR3 KDELR3 KDM6B
LAMA1 LDHD LGALS3 LIF LRRC27 LTAP1 MACROH2A2 MCM7 MEIS2 MEX3A MGLL MMACHC MMP14 MXI1 MYEOV MYLIP MYOF NFIX NUP210 OSCP1 PAQR7 PARM1 PARP12 PBX3 PCDHB11
PDZRN4 PHLDA1 PLCXD2 PLEKHA4 PODXL PPP1R15A PRKCA PTGR3 PYGL QNG1 R3HDM2 RAB9A RABL2B RAC2 RAP2B RASA3 RASGRF1 RASSF4 RCOR2 RFX5 RMDN1 RNF167 RNF170 RTL10 RWDD2B
RXRB S100A2 SDC3 SERINC2 SERPINB1 SFXN2 SFXN3 SH2B3 SH2D2A SH3D19 SH3PXD2B SH3TC2 SLC25A37 SLC43A1 SMAD9 SMARCAL1 SNRPD3 SNX29 SOCS3 SOX13 SPACA9 SPRY4 SSBP3 SSH1 STAT2
STAT5A STAT5B STOX1 STX16 STXBP1 SYT7 TAF12 TCAIM TCEA3 TEAD2 TFPI TGM2 TMEM107 TMEM231 TMT1B TNPO2 TRAF3 TTLL11 UBAP2 UBE2R2 VIM ZBTB38 ZBTB4 ZCWPW1 ZFP36L1
ZFP62 ZNF114 ZNF174 ZNF251 ZNF436 ZNF474 ZNF548 ZNF691 ZNF735 ZNF792

Down-regulated or lower (139):
- RTN4 (reticulon 4)
- RHOBTB1 (Rho related BTB domain containing 1)
- SCML1 (Scm polycomb group protein like 1)
- SGPP1 (sphingosine-1-phosphate phosphatase 1)
- CCDC80 (coiled-coil domain containing 80)
- CCN2 (cellular communication network factor 2)
- FDFT1 (farnesyl-diphosphate farnesyltransferase 1)
- MYO1E (myosin IE)
- SNX9 (sorting nexin 9)
- STAU1 (staufen double-stranded RNA binding protein 1)
- AFAP1L2 (actin filament associated protein 1 like 2)
- PER2 (period circadian regulator 2)
- AASS (aminoadipate-semialdehyde synthase)
- FAF1 (Fas associated factor 1)
- LETM1 (leucine zipper and EF-hand containing transmembrane protein 1)
- OSBPL10 (oxysterol binding protein like 10)
- INAVA (innate immunity activator)
- ENY2 (ENY2 transcription and export complex 2 subunit)
- TENM4 (teneurin transmembrane protein 4)
- OS9 (OS9 endoplasmic reticulum lectin)
- IFFO2 (intermediate filament family orphan 2)
- EXD2 (exonuclease 3'-5' domain containing 2)
- GSTO2 (glutathione S-transferase omega 2)
- BCAT1 (branched chain amino acid transaminase 1)
- DIAPH1 (diaphanous related formin 1)
- SEMA3D (semaphorin 3D)
- CCNE2 (cyclin E2)
- BEX5 (brain expressed X-linked 5)
- ERAP1 (endoplasmic reticulum aminopeptidase 1)
- ABI2 (abl interactor 2)
- MFSD1 (major facilitator superfamily domain containing 1)
- EFNA5 (ephrin A5)
- TMSB4X (thymosin beta 4 X-linked)
- PELO (pelota mRNA surveillance and ribosome rescue factor)
- AIG1 (androgen induced 1)
- MRPS9 (mitochondrial ribosomal protein S9)
- ACBD7 (acyl-CoA binding domain containing 7)
- ENG (endoglin)
- SLC25A15 (solute carrier family 25 member 15)
- APP (amyloid beta precursor protein)
- NAP1L4 (nucleosome assembly protein 1 like 4)
- SLC29A1 (solute carrier family 29 member 1 (Augustine blood group))
- DHCR24 (24-dehydrocholesterol reductase)
- TMEM81 (transmembrane protein 81)
- PKD1L1 (polycystin 1 like 1, transient receptor potential channel interacting)
- PTGFRN (prostaglandin F2 receptor inhibitor)
- SURF4 (surfeit 4)
- CERS6 (ceramide synthase 6)
- NCAPD3 (non-SMC condensin II complex subunit D3)
- AKTIP (AKT interacting protein)
- NFRKB (nuclear factor related to kappaB binding protein)
- IGF2R (insulin like growth factor 2 receptor)
- NFE2L1 (NFE2 like bZIP transcription factor 1)
- ZDHHC11 (zDHHC palmitoyltransferase 11)
- CALD1 (caldesmon 1)
- POLG2 (DNA polymerase gamma 2, accessory subunit)
- AK6 (adenylate kinase 6)
- LAMP3 (lysosome associated membrane protein 3)
- PTPRJ (protein tyrosine phosphatase receptor type J)
- TOX4 (TOX high mobility group box family member 4)
- TRIM14 (tripartite motif containing 14)
- PLPBP (pyridoxal phosphate binding protein)
- H2AC6 (H2A clustered histone 6)
- MOCOS (molybdenum cofactor sulfurase)
- ACTL7A (actin like 7A)
- IFI27 (interferon alpha inducible protein 27)
- RYR2 (ryanodine receptor 2)
- ANKS6 (ankyrin repeat and sterile alpha motif domain containing 6)
- NUP85 (nucleoporin 85)
- SEC11C (SEC11 homolog C, signal peptidase complex subunit)
- HSD17B12 (hydroxysteroid 17-beta dehydrogenase 12)
- AKT3 (AKT serine/threonine kinase 3)
- BACE1 (beta-secretase 1)
- HDAC2 (histone deacetylase 2)
- MRS2 (magnesium transporter MRS2)
- H2BC5 (H2B clustered histone 5)
- LOX (lysyl oxidase)
- LSG1 (large 60S subunit nuclear export GTPase 1)
- EXT2 (exostosin glycosyltransferase 2)
- AKAP5 (A-kinase anchoring protein 5)
- TLN1 (talin 1)
- MCM4 (minichromosome maintenance complex component 4)
- WDFY4 (WDFY family member 4)
- PLA2G4A (phospholipase A2 group IVA)
- USP39 (ubiquitin specific peptidase 39)
- MCM3 (minichromosome maintenance complex component 3)
- A3GALT2 (alpha 1,3-galactosyltransferase 2)
- TTLL7 (tubulin tyrosine ligase like 7)
- UTP11 (UTP11 small subunit processome component)
- STK39 (serine/threonine kinase 39)
- TRIM24 (tripartite motif containing 24)
- OXTR (oxytocin receptor)
- CCDC50 (coiled-coil domain containing 50)
- GSTM1 (glutathione S-transferase mu 1)
- NSD2 (nuclear receptor binding SET domain protein 2)
- SEMA3A (semaphorin 3A)
- CALB2 (calbindin 2)
- TSPAN15 (tetraspanin 15)
- TMEM43 (transmembrane protein 43)
- SGPP2 (sphingosine-1-phosphate phosphatase 2)
- FZD5 (frizzled class receptor 5)
- VCL (vinculin)
- EZH2 (enhancer of zeste 2 polycomb repressive complex 2 subunit)
- NID1 (nidogen 1)
- ESYT1 (extended synaptotagmin 1)
- ARPC5 (actin related protein 2/3 complex subunit 5)
- YTHDC1 (YTH N6-methyladenosine RNA binding protein C1)
- SLC35F2 (solute carrier family 35 member F2)
- CCDC171 (coiled-coil domain containing 171)
- ACTR1A (actin related protein 1A)
- PPP3CA (protein phosphatase 3 catalytic subunit alpha)
- SMAP1 (small ArfGAP 1)
- CEACAM19 (CEA cell adhesion molecule 19)
- ARFGAP3 (ARF GTPase activating protein 3)
- GMPR (guanosine monophosphate reductase)
- TBC1D4 (TBC1 domain family member 4)
- PTRH2 (peptidyl-tRNA hydrolase 2)
- TNFRSF10D (TNF receptor superfamily member 10d)
- MBIP (MAP3K12 binding inhibitory protein 1)
- PIGO (phosphatidylinositol glycan anchor biosynthesis class O)
- PDCD11 (programmed cell death 11)
- PAK1IP1 (PAK1 interacting protein 1)
- DMAP1 (DNA methyltransferase 1 associated protein 1)
- SUN3 (Sad1 and UNC84 domain containing 3)
- SNRPD2 (small nuclear ribonucleoprotein D2 polypeptide)
- H1-2 (H1.2 linker histone, cluster member)
- ICAM2 (intercellular adhesion molecule 2)
- NSUN2 (NOP2/Sun RNA methyltransferase 2)
- ZNF512 (zinc finger protein 512)
- FUT4 (fucosyltransferase 4)
- RGS4 (regulator of G protein signaling 4)
- LGI2 (leucine rich repeat LGI family member 2)
- H2BC21 (H2B clustered histone 21)
- SLC25A13 (solute carrier family 25 member 13)
- GOLIM4 (golgi integral membrane protein 4)
- TAGLN (transgelin)
- NPIPB6 (nuclear pore complex interacting protein family member B6)
- NCAPD2 (non-SMC condensin I complex subunit D2)
- CRIM1 (cysteine rich transmembrane BMP regulator 1)

Gene set: GSE139540 3 V 2 MENADIONE HUMAN
Study: GSE139540
